Fulvestrant_SNU-1
Homo sapiens, Harmonizome dataset Tahoe Therapeutics Tahoe 100M Perturbation Atlas

Fulvestrant perturbation in SNU-1 cell line (Tahoe Therapeutics)

Set type: drug perturbation
Association: gene-drug perturbation associations by differential expression of gene following drug perturbation
Measurement: gene expression by RNA-seq

Increased expression (100):
PDE4D, GAPDH, EIF1, RPL35A, ANXA1, SCD, BMP10, EIF4A2, PTMA, ALDH1A2, CCND1, CLIP1, GBE1, ANKRD12, RPL31, MYOF, RPL4, FAF1, EZR, ENO2, PRELID2, RPL9, GPHN, DSTN, ERO1A,
HDAC9, ARL4C, FER, RPS23, UBA52, ANK2, ENOX1, ZBTB20, TAS2R14, KDM4C, SQSTM1, FHAD1, SPRY1, HERC4, FOXP1, UBC, RPL8, ZNF438, IMMP2L, ASAP1, RPLP2, ANKRD11, HIVEP2, ABLIM1, SPIDR,
CITED2, STAU2, GCC2, PITPNC1, RPS13, EIF4G3, JMJD1C, DST, RALGAPA2, TSC22D1, SLC7A11, BTBD9, CUX1, BPTF, ITGA10, ASCC3, CLOCK, RPS16, AGAP1, VMP1, ALDH3A2, VPS13C, EIF2S2, TBL1X, GOLGB1,
PARP4, ASPH, ZNF235, ANKHD1, FNIP1, SON, N4BP2L2, ARHGEF10, INO80, GPATCH8, GAN, DDX5, AHCYL2, ATXN2, RPL7A, NBEA, SCAPER, PRG2, SAMD4A, DDX18, EXOC4, PHLDA1, SP100, VPS13B, NIPBL

Decreased expression (100):
HSP90B1, HSPA5, TMSB4X, GOLGA4, QKI, VCL, NFAT5, TJP1, PGK1, PKM, RBPJ, CRIM1, ECT2, GNAS, TOP2A, WAC, EML4, NPAS2, TXNIP, NFIA, RBM39, PDIA3, LOC112694756, PUM2, UBR5,
USP3, MAP3K2, GCNT1, SYNCRIP, CLIP2, RTN4, CDC73, BRWD1, KDM3A, SSBP2, NAP1L1, LDHA, NAMPT, NCKAP1, DYRK1A, ARID4B, DHX15, SPRED2, RHEB, HELZ, HSPD1, TOP2B, EEF1G, RPL36, ZNF292,
ASXL1, CKAP5, CNOT6L, TMEM41B, LOXL3, ZMYM2, CALR, SEC23A, TRIP12, CENPF, FBXO11, SPAG9, NOP58, INPP4B, COPB1, SMC3, EVI5, CAMTA1, RAB6A, ATP13A3, HMGA1, UBE2D3, TRIO, PTK2, KTN1,
XPO1, NAP1L4, KDM6A, RPS8, NBAS, ZFC3H1, B3GALT1, MED13L, P4HB, CNOT2, CANX, RPS6, SEC24A, DDX17, ARID1A, PPP1CB, STAT1, HNRNPU, DDB1, PRPF40A, SDCBP, RBM26, PAQR3, UBA2, ATAD2
